Gene list: diloxanide-5025
Species: Homo sapiens
Database: Harmonizome dataset CMAP Signatures of Differentially Expressed Genes for Small Molecules
Set type: small molecule perturbation
Association: gene-small molecule associations by differential expression of gene following small molecule perturbation
Measurement: gene expression by microarray

Increased expression (98):
ACBD4, AP1S1, AP2B1, ARTN, ATF6B, BACH1, BAX, BHLHE40, C10orf95, C19orf73, C2, CASP2, CAVIN1, CCDC71, CD36, CLCN6, CLTA, CNOT3, CWF19L1, CXCR4, CYP2A6, DDX3X, DDX60, DLK2, FKBP10,
GK, GNA13, HIPK3, HMGCS1, HMOX1, HSD17B14, IFI27, IFI6, IFIH1, IFIT1, IFITM1, IL1B, ING1, IRF9, ISG15, JPT2, KIFC1, KRT8, LAMP3, LIMK1, LLGL1, LMNB1, MAFF, MDM2, METTL16,
MIIP, MIOS, MOCS1, NEAT1, NOS1, NPM3, OAS1, OAS2, OAS3, OASL, OGFR, PBX2, PEX26, PIP5K1A, PML, PPP3R1, PRB1, PTPN11, PVR, QPCTL, RAB3IL1, RAD23B, RAPSN, RB1, RIGI,
SHFL, SKP2, SLC39A9, SLC6A8, SLC8B1, SP1, SP110, SRC, STAT1, STK16, SUGP1, TAP2, THBS1, TRIM21, TSNAXIP1, U2AF2, UTS2, WIPI2, YIPF4, ZBTB40, ZC3H13, ZC3H7B, ZNF428

Decreased expression (99):
A1CF, A2M, ACTL8, ADPRM, ARID3B, B3GALT4, BAK1, BGLAP, BTF3P11, CAMK4, CATSPERZ, CES3, CLDN15, CNKSR1, CORO7, CPPED1, CRIP1, DNAJA4, DOC2A, DYSF, ERCC4, FBXW12, FLCN, GINS4, GPR21,
GPRIN2, GTF2H3, GUSBP3, HAUS2, HP1BP3, IFNAR1, IFT54, IL17RA, INO80D, ITGA3, KANSL1L, KIAA0319L, KIAA0894, KLHL27, KLK6, LRCH1, LRRC37A3, LRRC61, MFSD11, MICOS10P1, MPP3, MYO1F, MYOZ3, NCALD, NFE2L3,
NKAIN1, NME5, NUP62CL, PACS1, PACSIN3, PCDHA9, PGBD5, PIP5K1C, PPP1R9A, PRODH, PRPH, PTPN14, PYCR3, RALGPS2, RFWD3, RNF122, SCML2, SLC44A1, SLC47A1, SLC9A2, SLPI, SNTA1, STAG3L1, STX1A, SUZ12P1,
TBC1D19, TEP1, THBS3, TIMM50, TMEM158, TNRC6B, TPCN1, TRMT2B, TUBA4B, UPK3B, UPP1, USP19, WDR62, XPNPEP3, XRCC2, ZNF205, ZNF34, ZNF442, ZNF611, ZNF639, ZNF652, ZNF721, ZNF767P, ZNF816
